Organism: Homo sapiens
Source: Enrichr library LINCS L1000 Chem Pert
Set type: genes differentially expressed after treatment with a drug or compound
Resource: https://clue.io/

Up-regulated or higher (60):
- ABCG1 (ATP binding cassette subfamily G member 1)
- ADA (adenosine deaminase)
- ADAM28 (ADAM metallopeptidase domain 28)
- ALDH1A3 (aldehyde dehydrogenase 1 family member A3)
- ALDOC (aldolase, fructose-bisphosphate C)
- ALOX5AP (arachidonate 5-lipoxygenase activating protein)
- ASPN (asporin)
- BASP1 (brain abundant membrane attached signal protein 1)
- CCN2 (cellular communication network factor 2)
- CD14 (CD14 molecule)
- CFD (complement factor D)
- CKB (creatine kinase B)
- COL1A1 (collagen type I alpha 1 chain)
- COMP (cartilage oligomeric matrix protein)
- CPD (carboxypeptidase D)
- CPM (carboxypeptidase M)
- CYP1B1 (cytochrome P450 family 1 subfamily B member 1)
- DUSP10 (dual specificity phosphatase 10)
- DUSP6 (dual specificity phosphatase 6)
- EGR1 (early growth response 1)
- EID1 (EP300 interacting inhibitor of differentiation 1)
- EPHB2 (EPH receptor B2)
- FADS1 (fatty acid desaturase 1)
- FAM107A (family with sequence similarity 107 member A)
- GOLM1 (golgi membrane protein 1)
- HSPA6 (heat shock protein family A (Hsp70) member 6)
- ID2 (inhibitor of DNA binding 2)
- ID4 (inhibitor of DNA binding 4)
- IFI6 (interferon alpha inducible protein 6)
- ISG15 (ISG15 ubiquitin like modifier)
- ITGB2 (integrin subunit beta 2)
- KLF9 (KLF transcription factor 9)
- LAPTM4B (lysosomal protein transmembrane 4 beta)
- LCN2 (lipocalin 2)
- LGALS1 (galectin 1)
- LGMN (legumain)
- LTBP1 (latent transforming growth factor beta binding protein 1)
- ME1 (malic enzyme 1)
- MEIS1 (Meis homeobox 1)
- METRN (meteorin, glial cell differentiation regulator)
- MTSS1 (MTSS I-BAR domain containing 1)
- MXI1 (MAX interactor 1, dimerization protein)
- NCF2 (neutrophil cytosolic factor 2)
- PCDH9 (protocadherin 9)
- PLIN2 (perilipin 2)
- PNMA2 (PNMA family member 2)
- PRAF2 (PRA1 domain family member 2)
- RAB4A (RAB4A, member RAS oncogene family)
- RASGRP1 (RAS guanyl releasing protein 1)
- RHOBTB3 (Rho related BTB domain containing 3)
- SCG2 (secretogranin II)
- SIX1 (SIX homeobox 1)
- SLC26A2 (solute carrier family 26 member 2)
- STC1 (stanniocalcin 1)
- STXBP2 (syntaxin binding protein 2)
- TENT5A (terminal nucleotidyltransferase 5A)
- UCHL1 (ubiquitin C-terminal hydrolase L1)
- VAT1 (vesicle amine transport 1)
- VSIG4 (V-set and immunoglobulin domain containing 4)
- WIPI1 (WD repeat domain, phosphoinositide interacting 1)

Down-regulated or lower (48):
- ADI1 (acireductone dioxygenase 1)
- ALB (albumin)
- ATF1 (activating transcription factor 1)
- AZGP1 (alpha-2-glycoprotein 1, zinc-binding)
- BIRC5 (baculoviral IAP repeat containing 5)
- CAPN1 (calpain 1)
- CCL2 (C-C motif chemokine ligand 2)
- CCNA2 (cyclin A2)
- CDK1 (cyclin dependent kinase 1)
- CEP15 (centrosomal protein 15)
- CKS1B (CDC28 protein kinase regulatory subunit 1B)
- CSRP2 (cysteine and glycine rich protein 2)
- CXCL13 (C-X-C motif chemokine ligand 13)
- DDX10 (DEAD-box helicase 10)
- DHRS2 (dehydrogenase/reductase 2)
- DST (dystonin)
- ECT2 (epithelial cell transforming 2)
- ENPP2 (ectonucleotide pyrophosphatase/phosphodiesterase 2)
- FGF13 (fibroblast growth factor 13)
- FOSL1 (FOS like 1, AP-1 transcription factor subunit)
- GSPT2 (G1 to S phase transition 2)
- GUSBP11 (GUSB pseudogene 11)
- HMGB2 (high mobility group box 2)
- IGHM (immunoglobulin heavy constant mu)
- IGLL3P (immunoglobulin lambda like polypeptide 3, pseudogene)
- JCHAIN (joining chain of multimeric IgA and IgM)
- KRT19 (keratin 19)
- KRT7 (keratin 7)
- LSM5 (LSM5 homolog, U6 small nuclear RNA and mRNA degradation associated)
- MAD2L1 (mitotic arrest deficient 2 like 1)
- MAL (mal, T cell differentiation protein (MAL blood group))
- MME (membrane metalloendopeptidase)
- MUC1 (mucin 1, cell surface associated)
- PCLAF (PCNA clamp associated factor)
- PPP1R14B (protein phosphatase 1 regulatory inhibitor subunit 14B)
- PRC1 (protein regulator of cytokinesis 1)
- RRAS2 (RAS related 2)
- SELENBP1 (selenium binding protein 1)
- SPARC (secreted protein acidic and cysteine rich)
- SPRR3 (small proline rich protein 3)
- TACSTD2 (tumor associated calcium signal transducer 2)
- TCL1A (TCL1 family AKT coactivator A)
- TIMM17B (translocase of inner mitochondrial membrane 17B)
- TOP2A (DNA topoisomerase II alpha)
- TYMS (thymidylate synthetase)
- USP13 (ubiquitin specific peptidase 13)
- WNT5A (Wnt family member 5A)
- XBP1 (X-box binding protein 1)

Set: LJP008 HCC515 24H-pracinostat-0.37
